Organism: Homo sapiens
Source: Harmonizome dataset Tahoe Therapeutics Tahoe 100M Perturbation Atlas
Set type: drug perturbation
Association: gene-drug perturbation associations by differential expression of gene following drug perturbation
Measurement: gene expression by RNA-seq

Increased expression (100):
MEST, VIM, GAPDH, HSP90AA1, LDHA, PABPC1, HSP90AB1, HNRNPA1, RPS6, FN1, EIF4G2, ENO1, PKM, HSP90B1, HSPD1, ERO1A, NDRG1, NPM1, EEF1A1, RPS2, BNIP3, RPL17-C18orf32, RACK1, RPS12, TMSB4X,
FTL, SET, ZFP36L1, EEF2, MKI67, TPI1, BRD2, HNRNPA2B1, TOP2A, SMC1A, PGK1, ADM, HNRNPC, H3-3B, APLP2, VEGFA, EIF1, UBC, NAP1L1, EEF1G, FXR1, DSTN, MGP, HMGA1, BPTF,
SMC3, HILPDA, SPTAN1, TXNRD1, CSNK1A1, COX4I1, PTMA, PHLDA1, HSPA8, YWHAE, RPL11, CDK6, SERBP1, RPL18, RPL32, KTN1, KMT2A, ALCAM, ID3, ERC2, SQSTM1, CALR, POTEF, DDIT4, RHOA,
RPL7, S100A10, LOC102724023, SRRM2, RPS5, RAPGEF2, TFRC, KCNMA1, FOS, EIF5B, DNAJA1, NACA, MSN, P4HB, GPRC5A, IRF2BP2, FBL, RPL7A, ARRDC3, DDX1, NUCKS1, H1-0, RPL15, RPLP2, EGR1

Decreased expression (100):
PRKG1 ZEB1 TPK1 B3GALT1 PDE4D ZFAND3 CADM2 MEOX2 KMT2C JMJD1C AP3B1 GBE1 IMMP2L NBEA PDGFC FNIP1 ERBIN FBXO11 ZNF292 HMGA2 NFIA MED13L SSBP2 SBF2 IGF2R
CTBP2 PLEKHB2 RPS24 BCAS3 SCD SMYD3 NFIB TULP4 PHF3 NIPBL RNF130 ATP8A1 MAP4K5 TBL1XR1 AOPEP THSD4 KDM5B ACSL4 COL4A5 TCF12 ZMIZ1 UTRN KAZN ARB2A CERT1
TUT4 WSB1 GMDS VCL FNDC3B MMP16 MICU1 GOLGA4 KANK1 MBD5 ARID2 IFRD1 ZFHX3 REV3L BMPR1A MEF2A MKLN1 MDN1 ARHGAP12 LARP1 APBB2 RHEB FGFR1 POU2F1 USP9X
ABCC1 PIAS2 JAZF1 CREM AFF4 TSHZ2 GTF2IRD1 MATR3 HACE1 SIK3 TNRC6B TRIM9 NR6A1 UBE2D2 MYOF TFDP2 BAZ2B RFX2 BCOR NT5C2 HELZ USP15 LCORL FAM13B AK1

Gene set: LY-2584702 (tosylate salt)_AN3 CA
LY-2584702 (tosylate salt) perturbation in AN3 CA cell line (Tahoe Therapeutics)
